# Retinoic acid_AsPC-1

Organism: Homo sapiens
Source: Harmonizome dataset Tahoe Therapeutics Tahoe 100M Perturbation Atlas
Set type: drug perturbation
Association: gene-drug perturbation associations by differential expression of gene following drug perturbation
Measurement: gene expression by RNA-seq

Retinoic acid perturbation in AsPC-1 cell line (Tahoe Therapeutics)

Increased expression (100):
- MBOAT2 (membrane bound glycerophospholipid O-acyltransferase 2)
- IGFBP3 (insulin like growth factor binding protein 3)
- SMAD3 (SMAD family member 3)
- PSD3 (pleckstrin and Sec7 domain containing 3)
- SGMS2 (sphingomyelin synthase 2)
- MAP4K4 (mitogen-activated protein kinase kinase kinase kinase 4)
- CHST11 (carbohydrate sulfotransferase 11)
- TGM2 (transglutaminase 2)
- FNDC3B (fibronectin type III domain containing 3B)
- HIVEP2 (HIVEP zinc finger 2)
- MSN (moesin)
- ABTB2 (ankyrin repeat and BTB domain containing 2)
- APLP2 (amyloid beta precursor like protein 2)
- PALM2AKAP2 (PALM2 and AKAP2 fusion)
- MYH9 (myosin heavy chain 9)
- CCNY (cyclin Y)
- ABTB3 (ankyrin repeat and BTB domain containing 3)
- NRIP1 (nuclear receptor interacting protein 1)
- PPARD (peroxisome proliferator activated receptor delta)
- ASAP1 (ArfGAP with SH3 domain, ankyrin repeat and PH domain 1)
- HSP90B1 (heat shock protein 90 beta family member 1)
- TPM3 (tropomyosin 3)
- MBNL1 (muscleblind like splicing regulator 1)
- FMNL2 (formin like 2)
- PICALM (phosphatidylinositol binding clathrin assembly protein)
- GRB10 (growth factor receptor bound protein 10)
- SPTBN1 (spectrin beta, non-erythrocytic 1)
- PLEC (plectin)
- MCL1 (MCL1 apoptosis regulator, BCL2 family member)
- BMP6 (bone morphogenetic protein 6)
- ATP13A3 (ATPase 13A3)
- PTK2 (protein tyrosine kinase 2)
- MPRIP (myosin phosphatase Rho interacting protein)
- RAI14 (retinoic acid induced 14)
- TRIO (trio Rho guanine nucleotide exchange factor)
- RUNX1 (RUNX family transcription factor 1)
- ASAP2 (ArfGAP with SH3 domain, ankyrin repeat and PH domain 2)
- HSP90AB1 (heat shock protein 90 alpha family class B member 1)
- PPP1R15A (protein phosphatase 1 regulatory subunit 15A)
- GDA (guanine deaminase)
- ATP2B1 (ATPase plasma membrane Ca2+ transporting 1)
- PCSK5 (proprotein convertase subtilisin/kexin type 5)
- PIP4K2A (phosphatidylinositol-5-phosphate 4-kinase type 2 alpha)
- CAMK1D (calcium/calmodulin dependent protein kinase ID)
- IMMP2L (inner mitochondrial membrane peptidase subunit 2)
- FAM13A (family with sequence similarity 13 member A)
- NFAT5 (nuclear factor of activated T cells 5)
- CLIP2 (CAP-Gly domain containing linker protein 2)
- DYRK1A (dual specificity tyrosine phosphorylation regulated kinase 1A)
- FOSB (FosB proto-oncogene, AP-1 transcription factor subunit)
- WDR43 (WD repeat domain 43)
- RNPS1 (RNA binding protein with serine rich domain 1)
- DNAJC5 (DnaJ heat shock protein family (Hsp40) member C5)
- NCEH1 (neutral cholesterol ester hydrolase 1)
- GPCPD1 (glycerophosphocholine phosphodiesterase 1)
- MAML2 (mastermind like transcriptional coactivator 2)
- ANKRD11 (ankyrin repeat domain 11)
- PPFIBP1 (PPFIB scaffold protein 1)
- CTBP2 (C-terminal binding protein 2)
- CAPRIN2 (caprin family member 2)
- PPP4R1 (protein phosphatase 4 regulatory subunit 1)
- SEPTIN9 (septin 9)
- NCOR2 (nuclear receptor corepressor 2)
- AHR (aryl hydrocarbon receptor)
- ANXA1 (annexin A1)
- DSPP (dentin sialophosphoprotein)
- MED13L (mediator complex subunit 13L)
- HSPA8 (heat shock protein family A (Hsp70) member 8)
- OSBPL3 (oxysterol binding protein like 3)
- UBR5 (ubiquitin protein ligase E3 component n-recognin 5)
- LMTK2 (lemur tail kinase 2)
- STK39 (serine/threonine kinase 39)
- UBA6 (ubiquitin like modifier activating enzyme 6)
- EIF4B (eukaryotic translation initiation factor 4B)
- SIK3 (SIK family kinase 3)
- NR3C1 (nuclear receptor subfamily 3 group C member 1)
- RBM39 (RNA binding motif protein 39)
- LAMC1 (laminin subunit gamma 1)
- ZMIZ1 (zinc finger MIZ-type containing 1)
- SRGAP1 (SLIT-ROBO Rho GTPase activating protein 1)
- ITPR3 (inositol 1,4,5-trisphosphate receptor type 3)
- PTK2B (protein tyrosine kinase 2 beta)
- SPTAN1 (spectrin alpha, non-erythrocytic 1)
- ZEB1 (zinc finger E-box binding homeobox 1)
- LRBA (LPS responsive beige-like anchor protein)
- DIAPH1 (diaphanous related formin 1)
- RCOR1 (REST corepressor 1)
- APBB2 (amyloid beta precursor protein binding family B member 2)
- RAPGEF2 (Rap guanine nucleotide exchange factor 2)
- HNRNPA3 (heterogeneous nuclear ribonucleoprotein A3)
- PDIA6 (protein disulfide isomerase family A member 6)
- ATP2B4 (ATPase plasma membrane Ca2+ transporting 4)
- PTPRJ (protein tyrosine phosphatase receptor type J)
- NUP58 (nucleoporin 58)
- QKI (QKI, KH domain containing RNA binding)
- ADGRE5 (adhesion G protein-coupled receptor E5)
- YWHAG (tyrosine 3-monooxygenase/tryptophan 5-monooxygenase activation protein gamma)
- MYOF (myoferlin)
- SEC24A (SEC24 homolog A, COPII component)
- CORO1C (coronin 1C)

Decreased expression (100):
TMSB10, ARPC1B, TPT1, LAMB3, SMURF1, GAPDH, F3, VIM, RABGEF1, ITGA2, FTL, ARPC1A, B2M, CD55, PTMA, DHRS9, LMO7, PABPC1, KLK10, MUC17, S100A10, LAMC2, TMBIM1, CALM2, RPL35A,
CD59, ARPC2, S100A11, TXNIP, EIF1, RPS21, RPL12, HMGA1, RPL34, RPL23, PGK1, RPL31, TPM4, RPLP2, UBC, RPS8, TAX1BP1, PLAUR, TM4SF1, RPL37A, GPRC5A, S100A6, RPL8, POTEF, ACTG1,
SACK1A, ITGB1, NPSR1, GNAS, RPLP1, RPL26, KLF6, PRSS3, PERP, RPS13, ASPH, SDC4, CEACAM5, S100A4, RPL11, ARL6IP1, RPL30, LY6E, SLC35F3, KCNK1, CAP1, RPS3, RPL37, YWHAZ, MXD1,
RPS24, RPS6, RPS25, ANXA2, CEACAM6, AKAP9, RPS27A, LOC112694756, SP100, IFI6, MYL12A, UBE2B, RRBP1, MIDN, RPS23, MYL12B, PTPRR, CHCHD2, CD2AP, PRRC2C, CD63, RPS14, RPL9, RPS27, RPL32
